CPC020 HT29 6H-tofranil-10.0
Homo sapiens, Enrichr library LINCS L1000 Chem Pert

Set type: genes differentially expressed after treatment with a drug or compound
Resource: https://clue.io/

Up-regulated or higher (15):
- ABI2 (abl interactor 2)
- ANAPC5 (anaphase promoting complex subunit 5)
- ARHGAP32 (Rho GTPase activating protein 32)
- CLCNKB (chloride voltage-gated channel Kb)
- DSG2 (desmoglein 2)
- FBXO24 (F-box protein 24)
- HTR3A (5-hydroxytryptamine receptor 3A)
- IL22RA1 (interleukin 22 receptor subunit alpha 1)
- KERA (keratocan)
- MAP2K2 (mitogen-activated protein kinase kinase 2)
- MEIS3P1 (Meis homeobox 3 pseudogene 1)
- MTMR7 (myotubularin related protein 7)
- NBR1 (NBR1 autophagy cargo receptor)
- NCR3 (natural cytotoxicity triggering receptor 3)
- SERPINA6 (serpin family A member 6)
